# RBM28

Organism: Homo sapiens
Source: CM4AI KOLF21J CRISPRi Gene Perturbation Atlas, Harmonizome

Up-regulated genes (1000):
AADACL2, ABCB10, ABHD13, ABR, ABRA, ACAA1, ACADVL, ACE, ACTC1, ACTG2, ADAM2, ADAM29, ADAMTSL2, ADCYAP1, ADGRE1, ADGRG5, ADH4, ADPGK, ADPRS, ADRB2, AGPAT3, AGRP, AGT, AGTR2, AIF1L,
AK1, AK7, AKR1B10, AKR1B15, ALDH4A1, ALG9, AMH, AMIGO2, AMPD2, AMPD3, AMPH, AMY1B, ANGPTL8, ANKRD13B, ANKRD30B, ANKRD39, AOAH, AOC1, AP1AR, APBA2, APLP1, APOA2, AQP3, ARGFX, ARHGAP33,
ARHGEF2, ARL13B, ARL5C, ARMCX1, ARMH1, ARRDC2, ARSJ, AS3MT, ASB15, ASCL5, ASF1A, ASIC5, ASPA, ASXL3, ATL1, ATP13A4, ATP2B4, ATP5IF1, ATP6V0D1, ATXN10, AURKC, AVPR1B, AVPR2, B3GNT6, B4GAT1,
BANP, BAP1, BEST2, BEST3, BFAR, BHLHE22, BOLA2B, BORCS5, BPIFB3, BPIFB4, BPNT2, BTG2, C10orf88, C11orf42, C16orf86, C17orf100, C17orf114, C19orf44, C19orf47, C19orf67, C19orf84, C1orf141, C1orf159, C1QTNF2, C1QTNF5,
C1R, C21orf140, C3orf22, C4B, C4orf54, C9orf40, CA2, CA7, CABP5, CACNB3, CALB1, CAMK2N1, CAND2, CAPN9, CAPS, CARMIL2, CASP10, CASP14, CATSPERD, CBLN2, CBR4, CBX8, CC2D1B, CCDC142, CCDC166,
CCDC17, CCDC180, CCDC200, CCDC61, CCDC9, CCL14, CCL15, CCL4L2, CCN4, CCNP, CCNQ, CCT8L2, CD109, CD274, CD33, CD36, CD37, CD38, CD44, CD52, CD79A, CDC50B, CDRT15, CEACAM19, CEACAM4,
CEACAM5, CELF3, CENPVL1, CENPVL3, CEP131, CERK, CES5A, CFAP157, CFAP221, CFAP299, CFAP96, CFH, CFLAR, CHAF1B, CHMP2A, CHMP7, CHST1, CHST13, CHST5, CHSY3, CIB1, CIC, CKMT1A, CLCN1, CLDN14,
CLDND2, CLEC4M, CLEC9A, CLHC1, CLK4, CLRN3, CMTR2, CNGA1, CNIH2, CNN1, COL1A2, COL22A1, COMP, COMTD1, COX15, CPNE8, CPSF4, CPSF4L, CPTP, CRCT1, CRHR1, CRIP3, CRYAA, CRYBG3, CRYGN,
CSN2, CSRP1, CST9, CSTF2T, CT45A1, CT47A1, CT55, CT83, CTAG2, CTSG, CXCL10, CXCL8, CXCR2, CYB5R1, CYP21A2, CYP2A13, CYP2A7, CYP4F12, CYP4F8, CYP4Z1, CYTIP, DACT1, DBP, DBX2, DCAF12L2,
DDB1, DDIT4, DECR2, DEFB106A, DEFB107A, DEFB107B, DEFB110, DEFB112, DEFB125, DEFB131A, DHRS1, DKK4, DKKL1, DLG4, DMRT2, DMRTC2, DNASE2, DNMT3L, DPH3, DPM2, DPYSL4, DRC12, DRC4, DRC7, DRG1,
DTHD1, DUS3L, DUSP1, DUSP14, DUX4, DYNC2I1, DYNLRB2, EBI3, EDN2, EFCAB11, EFCAB5, EFEMP2, EGLN1, EGR4, EIF5A2, ELL, ELOVL2, ELOVL3, ELSPBP1, EMC1, EML2, EN1, ENPP4, ENTPD5, ENTPD7,
EPN3, EQTN, ERCC1, ERICH3, ERMARD, ERV3-1-ZNF117, ETDB, ETS2, EXOSC7, FAM162A, FAM216A, FAM219B, FAM236A, FAM241A, FAM47C, FAM86B1, FBXL16, FBXL8, FBXO15, FCER1G, FCER2, FCHSD1, FCN2, FEZ2, FFAR4,
FGD3, FGF18, FGL1, FGL2, FGR, FIGNL2, FMO5, FN3KRP, FOXE1, FOXL2, FOXL2NB, FOXL3, FRZB, FYTTD1, FZR1, GAB3, GAGE12F, GAGE12J, GALK1, GALNTL6, GATA6, GCH1, GCSAML, GDPD2, GEMIN8,
GLI4, GML, GNAI2, GOLGA6A, GOLGA6L25, GOLT1A, GP2, GPCPD1, GPN2, GPR132, GPR151, GPR162, GPR55, GPR65, GPRIN1, GREM2, GRIA2, GRIFIN, GRIP2, GRK6, GRPR, GTF2IRD2B, GUCA1A, GYG1, GYPB,
GZMB, GZMH, H1-5, H2AC16, H4C16, HACL2, HAPLN3, HAS1, HASPIN, HDAC10, HDDC2, HEATR5B, HEATR6, HELB, HELQ, HERPUD1, HHATL, HIPK4, HIVEP3, HLA-DMB, HLA-DPB1, HLA-DRB5, HNMT, HNRNPCL2, HOXB1,
HOXB3, HOXB5, HOXB6, HOXB8, HOXC10, HOXC4, HOXC9, HS3ST1, HSD17B2, HSF2BP, HSPB3, HSPB6, HSPB9, HTR3D, HYI, ICAM3, ICAM4, ICAM5, IDH3G, IFIT1B, IFIT2, IFIT3, IFNGR2, IFNL3, IFNLR1,
IGFBP1, IGFBP6, IGFLR1, IKZF2, IL17B, IL17RE, IL22, IL40, IL4I1, INA, INKA1, INPPL1, INSL4, INSL6, INTS1, IRX6, ISL2, ITGA9, ITPR3, JAK3, JAM2, KCNF1, KCNG1, KCNK10, KCNK7,
KCNK9, KCNN4, KCNS2, KDSR, KEL, KGD4, KIAA1210, KIF9, KIFC3, KLF1, KLF3, KLK15, KLRC4, KREMEN1, KRT19, KRT37, KRT5, KRTAP13-1, KRTAP4-6, KRTAP5-9, KRTAP9-9, KY, L3MBTL1, LAD1, LBH,
LCE1E, LCE5A, LCN1, LDLRAP1, LEKR1, LEMD1, LEP, LGALS13, LGALS7B, LIG4, LILRA1, LILRB1, LIM2, LIMA1, LIMS4, LIN54, LIPM, LIPN, LOC102724877, LOC122319696, LOC124906892, LRATD1, LRRC17, LRRC57, LRRC61,
LRRC70, LRRN2, LSM11, LSS, LTB, LTO1, LYL1, LYPD5, LYZL6, LZTR1, MAB21L1, MAB21L2, MAD2L1BP, MAFK, MAGEB4, MAK16, MANSC1, MAP10, MAP3K11, MAP6D1, MAPK4, MB, MBD1, MED11, MED18,
MEDAG, MEIG1, MELTF, MEP1B, MEX3B, MFSD11, MINAR1, MISP3, MLANA, MLC1, MPZ, MRI1, MRPS18A, MSH3, MSL1, MSL3, MSRB2, MSX2, MT1F, MTFR2, MTRFR, MUC15, MX2, MYCT1, MYL4,
MYO1H, MYO7B, NADK2, NAIP, NALF2, NANOGP8, NBPF1, NBPF6, NCAN, NCSTN, NDRG1, NDUFB9, NDUFS8, NFIC, NFIL3, NHLH2, NIPAL2, NIPAL3, NKG7, NKRF, NKX2-3, NLRP6, NMB, NOMO1, NOSTRIN,
NOTCH2NLA, NPAS4, NPIPB6, NPR1, NPR2, NRARP, NSMCE3, NT5C3B, NUMBL, ODAD1, ODAD2, ODAD3, OLFML2A, OMA1, OPLAH, OPN1MW, OR10K1, OR10K2, OR14L1, OR1D5, OR1E2, OR2L3, OR2T6, OR3A3, OR4F5,
OR51E1, OR52E4, OR56A1, OR56B4, OR5H2, OR5M11, OR6B3, OR6F1, OR7A10, OR7D4, OR8D4, OR8G1, OR9G1, OVCH1, OXSM, P3H3, PABPC1L2A, PABPC5, PACRG, PADI4, PALM3, PCDHB8, PCDHGC3, PCED1B, PCP2,
PDIA2, PDILT, PDK4, PDZK1, PELI3, PEX1, PEX5, PGA5, PGGHG, PGLYRP3, PGM1, PGPEP1L, PHF19, PIERCE1, PIGP, PIK3R6, PIM3, PIP, PITPNM2, PKD1L2, PLA2G2C, PLA2G4D, PLA2G5, PLA2G6, PLAAT1,
PLAT, PLCG2, PLEK2, PLEKHA8, PLGRKT, PLN, PLPPR2, PLPPR3, PLSCR4, PMM1, PMP2, PNLDC1, PNMT, POLI, POLR3GL, POP1, POTEH, POTEJ, POTEM, PPDPF, PPP1R13L, PPP1R1B, PPP1R2, PPP1R3C, PPP1R3D,
PPP2R5D, PPT2, PQBP1, PRADC1, PRDM7, PRIM2, PRLHR, PRLR, PRR20G, PRR29, PRR30, PRR36, PRSS2, PRSS8, PRX, PSAPL1, PSG1, PSMB11, PSMB8, PTAFR, PTER, PTPN5, PTPRB, PYCR3, RAB24,
RAB3A, RAB6C, RADX, RALGDS, RASAL3, RASD1, RCOR2, RD3L, RDH13, RECQL, RETN, REXO1, RGL4, RGN, RGS14, RGS21, RHBDD3, RHOD, RHOF, RHOXF2B, RIMBP3, RIN1, RINL, RMC1, RNASE2,
RNASE3, RNASE6, RNF103, RNF144B, RNF186, RP1, RPS16, RSPH10B2, RSPH6A, RSPO1, RSPO2, RSPO3, RSPO4, RTL4, RTP2, RUFY4, RUVBL2, RXRG, S100A3, S100B, S1PR5, SAMD15, SAPCD2, SAT2, SBDS,
SCML4, SCN2A, SCO2, SCRN3, SCUBE1, SCYL1, SCYL3, SDCCAG8, SDR39U1, SEC14L4, SEC31B, SECTM1, SELENOP, SEM1, SEMA3G, SEMA4F, SEMA4G, SEPTIN4, SEPTIN5, SERPINB10, SERPINF1, SERPINI2, SERTAD3, SFT2D3, SH2D5,
SH3RF2, SH3TC2, SHC3, SHD, SHFL, SHISA2, SIGLEC6, SIGLEC8, SIK1, SIM2, SLC16A14, SLC17A9, SLC22A16, SLC25A23, SLC25A52, SLC27A2, SLC33A1, SLC35A3, SLC35F5, SLC38A11, SLC39A8, SLC51B, SLC5A11, SLC5A5, SLC66A3,
SLC6A17, SLC6A19, SLC9A4, SLC9D1, SLCO2A1, SLITRK5, SMIM10L2A, SMIM10L2B, SMIM29, SMIM3, SMIM35, SMIM42, SMYD5, SNAPC4, SNUPN, SNX33, SOWAHB, SOWAHC, SOX7, SPAG1, SPANXA1, SPATA18, SPATA31A3, SPATA31A7, SPATC1L,
SPDYE1, SPDYE11, SPDYE4, SPIN2A, SPINK13, SPMAP1, SPMIP8, SPON2, SPRR1A, SPRR1B, SPRR2G, SSC4D, SSH3, STAC2, STARD10, STARD6, STEAP4, STH, STIM2, STPG1, STX10, STX17, STX7, SUPT20HL1, SUSD1,
SYCE1L, SYDE1, TAAR1, TAAR2, TAAR6, TAAR8, TAC1, TAF6, TANGO2, TAS2R3, TAS2R39, TAS2R4, TAS2R5, TBC1D20, TBC1D3C, TBC1D3F, TBC1D3G, TBCB, TCAF1, TCF21, TCHH, TCP11X1, TDRD15, TDRKH, TECTB,
TEKT4, TENT5C, TERB1, TESMIN, TEX30, TEX46, TFDP3, TFPI, TFPT, TGM7, THBS3, THEM6, TICAM1, TIGD4, TIGD7, TINCR, TIPE3, TJP3, TLE6, TMC7, TMEM120A, TMEM164, TMEM168, TMEM175, TMEM205,
TMEM207, TMEM214, TMEM248, TMEM276, TMEM276-ZFTRAF1, TMEM69, TMEM81, TMEM91, TMPRSS11F, TMUB2, TNFRSF11A, TNFRSF13C, TNFSF9, TNMD, TNNI1, TOR4A, TPGS1, TPPP3, TPRX1, TRAM1L1, TRAPPC14, TREX2, TRHR, TRIM36, TRIM49D1,
TRIM50, TRIM61, TRIM7, TRIM73, TRIM75, TRIM8, TRIP6, TRPM2, TRPV5, TSHZ2, TSLIG3C, TSPAN8, TSSC4, TSTD2, TTC9B, TTC9C, TUBA3C, TUBA4A, UBE2L6, UBE2NL, UBL4B, UCP3, UGT2A3, UGT2B17, UGT2B28,
UGT3A2, UMOD, UPK1A, UPRT, URAD, URGCP, UROC1, VIL1, VIP, VPS16, VPS52, VRK3, VWC2L, WASHC3, WASHC4, WDR49, WFDC8, WNT5A, WNT9B, WRAP53, YEATS4, YJU2, ZBTB1, ZCCHC12, ZCCHC13,
ZEB2, ZFP3, ZFP41, ZFPM1, ZFTRAF1, ZMYND15, ZNF140, ZNF155, ZNF175, ZNF181, ZNF189, ZNF208, ZNF221, ZNF222, ZNF225, ZNF227, ZNF229, ZNF230, ZNF26, ZNF274, ZNF296, ZNF3, ZNF311, ZNF335, ZNF345,
ZNF385A, ZNF419, ZNF420, ZNF442, ZNF443, ZNF449, ZNF497, ZNF548, ZNF555, ZNF560, ZNF572, ZNF583, ZNF667, ZNF695, ZNF696, ZNF763, ZNF780B, ZNF787, ZNF823, ZNF835, ZPBP2, ZSCAN21, ZSCAN23, ZWINT, ZXDB
